# BRD-K01493881_A3145_PC3_24.0_h_10.0_um

Organism: Homo sapiens
Source: Harmonizome dataset LINCS L1000 CMAP Signatures of Differentially Expressed Genes for Small Molecules
Set type: small molecule perturbation
Association: gene-small molecule associations by differential expression of gene following small molecule perturbation
Measurement: gene expression by L1000 assay

Increased expression (4):
- ACKR3 (atypical chemokine receptor 3)
- CXCL9 (C-X-C motif chemokine ligand 9)
- GPC3 (glypican 3)
- SELENOP (selenoprotein P)

Decreased expression (5):
MEGF9, KRT15, IGFBP3, PLPP2, TACSTD2
